Organism: Rattus norvegicus
Source: Enrichr library DrugMatrix
Set type: genes differentially expressed in rat or human cells and tissues after a compound
Resource: https://ntp.niehs.nih.gov/drugmatrix/

Up-regulated or higher (300):
Aadat, Abhd14a, Abhd14b, Acaa1b, Acaa2, Acadl, Acads, Acox1, Acsl1, Acsl3, Acsm2, Acss2, Adam10, Adi1, Adora3, Adtrp, Aif1, Ak3, Akr1a1, Aldh3a2, Ankrd13c, Anxa5, Arf4, Arf5, Arl1,
Arl6, Aspg, Atp5f1c, Atp5mc2, Atp5mc3, Atp6v1c2, Azgp1, Babam2, Bcap31, Bckdhb, Bpnt1, C1galt1c1, C1qa, C1qc, Calm3, Camk2n1, Canx, Capn15, Ccl6, Ccni, Cd53, Cd74, Cd99l2, Cdh1, Cdipt,
Cdo1, Cela1, Chmp5, Chtop, Churc1, Cib1, Clcn1, Cndp1, Cpt1a, Cryab, Cstb, Ctdsp1, Cth, Ctsf, Ctsl, Cubn, Cwc27, Cxcl10, Cxxc5, Cyb5a, Cyp2e1, Cyp4b1, Cyp4f6, Dab2ip, Decr1,
Dmgdh, Dohh, Dpp4, Dpp7, Dpyd, Dusp7, Dync1i2, Ece1, Eci3, Eef2, Ehhadh, Eif2s1, Esd, Ethe1, Etnk1, Exosc5, Ezr, Faap24, Fam149b1, Fbxo9, Fcgr3a, Fcgrt, Ftcd, Furin, Gabarap,
Gadd45a, Gamt, Gclc, Gclm, Glmp, Glul, Glyatl2, Gnb1, Gng13, Grn, Gstt3, Gtf2h5, Guk1, Haao, Hand1, Hcfc1r1, Hdac1, Higd2a, HIST1H4B, Hk1, Hmga2, Hnmt, Hpn, Hrg, Hspa4,
Iah1, Ibsp, Id3, Igfbp3, Inmt, Irf1, Irf7, Kank1, Khk, Kiaa1191, Klhdc8a, Pnp, Kmo, Krt7, Kti12, Lad1, Lamp2, Ldhal1, Lgals3bp, LOC100910973, LOC494529, LOC690109, Lrp2, Lrpap1, Lyplal1,
Lyz2, Macrod1, Maf1, Mal2, Map2k1, Marchf6, Mavs, Mccc1, Mecom, Mfn2, Mgat1, Mgst1, Mif, Minpp1, Mllt6, Mmrn2, Mrfap1, Mrps5, Mtarc2, Myh9, Napa, Ndufa5, Ndufb10, Nherf1, Nlgn2,
Nptxr, Nr1h4, Nrbp2, Oas1k, Odc1, Osgin1, Pabir1, Pah, Pbld1, Pdcd7, Pdgfa, Pdia3, Perp, Pklr, Pkp4, Plac8, Plau, Plbd2, Pllp, Plpbp, Plpp2, Pop5, Ppfibp1, Ppp1r1b, Prlr,
Prpf6, Prps1, Prpsap2, Prss8, Psma1, Psma5, Psmc2, Psmd3, Psme2, Pttg1ip, Rab11a, Rab11b, Rab29, Rack1, Ranbp1, Rap1gap, Rbbp7, Rbis, Rbm10, Rbp1, RGD1564906, Rnf114, Rnf128, Rpl10, Rpl10a,
Rpl39, Rps11, Rps15, Rps20, Rps3a, Rps6, Rpsa, RT1-Da, RT1-DMb, Samd9, Sat2, Scrn2, Sec11a, Septin4, Sfr1, Sft2d2, Sgta, Sh3tc2, Slc22a1, Slc22a2, Slc25a10, Slc25a30, Slc27a2, Slc35b3, Slc3a1,
Slc6a18, Slc7a12, Smad5, Smim7, Snn, Snrnp27, Snw1, Sostdc1, Spon1, Spp1, Spp2, Sptlc1, Srsf11, Stat2, Swi5, Sypl1, Tatdn2, Tceal9, Tcp11l2, Tfam, Tff3, Thnsl2, Tmed2, Tmem14c, Tmem176a,
Tmem50b, Tmlhe, Tmt1a, Tnfsf12, Tns1, Tpcn1, Tpt1, Trappc13, Tspan3, Tspan8, Txnip, Tyrobp, Ube2b, Ube2j2, Ubl3, Uhrf2, Use1, Usp18, Vps25, Vps51, Wbp2, Wls, Xylb, Ypel3, Zfp541

Down-regulated or lower (300):
Ppp1ca Abcf2 Slc6a8 Mrps12 Tacr1 Prdx1 Npc2 Slc38a2 Gstp1 Cuta Baz1b Rnps1 Mdh2 Abhd17c Ldhd Eif3a Psmd4 Mrpl30 Atp6v1a Sod1 Psmb4 RGD1565157 Mrpl15 Acadm Dnaaf9
Banf1 Uqcc2 Nit1 Palm2akap2 Ninj1 Pck1 Glod5 Popdc2 Rps17 Trappc6a St6galnac3 Sephs2 Depp1 Mrpl53 Hspe1 Ctsh Cdc50a Col6a3 Dcxr Ndel1 Prph Gstm1 Gsta3 Fth1 Sparc Rexo2
Rpl29 Ola1 Fos Ybx1 Fxyd2 Tmed9 Ubqln1 Rpl6 Lactb2 Klf9 Defb1 Pef1 Ces1c Vim Fam120a Slc22a19 Ran Gsta2 Eif2s2 Nudt16l1 Hnrnpm Tmem248 Prdx2 Babam1 Cisd1
Ywhah Rangrf G6pc1 Chpt1 Dcn Slc3a2 Eln Samm50 Alas2 Nme2 Id2 Pgam1 Dgkg Ehd1 Rpl12 Rpl32 Tnni3 Emc3 Mgat4b Uqcrh Arl5a Hmgn1 Tpm2 Tubb5 Atp6v1c1
Usp32 Fbxw5 LOC685548 Ndufb8 Ndufs7 Rps8 Atp1b1 RGD1565889 Mcrip2 Rnf10 Csde1 Lamp1 Ndufb7 Hprt1 Galnt11 Kansl3 Ndufs2 Anapc11 C13h1orf115 Galnt2 Ivns1abp Tgm2 Prkar2a Ing4 Tmem150a
Uap1l1 Ilk Gatm Park7 Fads1 Pgk1 Zfx Gpx3 Sumo3 Dst Mrps23 Gc Btg2 Itm2c Hspa8 Selenop Sfrp2 Ndufa3 Zfp36 Kifc1 Coa5 Adam15 Fhl1 Kctd1 Sult1a1
Cdc42 Dao Hadh Pnrc1 Septin2 Msrb1 Uqcrc2 Pfdn5 Anp32a Fam20c Chst10 Auh Cmbl Cox5a Wars1 Atp6v0e2 Ndufaf8 Umod Psph Egf Dstn Upb1 Degs1 Apoo Tcp1
Sdhb Agxt2 C5h1orf210 Micos10 Plekhb2 Eif4g2 Rarres2 Mrpl28 Fahd2a Cisd2 Cyp4a8 Cavin3 Flna Dhtkd1 Slc4a4 Ndufb11 Calb1 Kat5 Fh Pecr Col4a1 Vdac2 Ptprj Hypk Anpep
Akr7a3 Atp5f1a Tmed7 Fmo3 Nrep Rin2 Lypla1 Stard10 Cyp51 Idh3g Cpeb4 Rab17 Calml4 G0s2 Ctsd Nat8f3 Ugdh Nedd4 Col4a5 Arl2bp Ccnt2 Kcna2 Psmc5 Oplah Dio1
Nlrp6 Idi1 Wdfy1 Chchd3 Mrpl27 Atp5po Mrpl16 Bzw1 Atp5mc1 Pyroxd2 Atp5mf RGD1561181 Ppp1cc Sptbn1 Msmo1 Cox19 Wdr1 Urm1 Stat3 Bri3 Fbp1 Tuba1b Jun Timm13 Tgoln2
Manbal Ldha Stmn1 Hao2 Sec31a Tagln Slc16a1 Tagln2 Comt Echdc1 Prodh2 Txn1 Pcolce Hspa5 Slc40a1 Bnip3l Ddit4l Tsc22d3 Irak1 Rnf139 Ncbp1 Acta2 Arpc1a Ccn2 Trak1
Bsg LOC302085 Apcs Ppa1 Kmt5a Tubb4b Tnc Mtch2 Thap4 Ccng1 Add3 Crtap Itpa Psmb7 Slc25a3 Plpp3 Prelid1 Eps8 Ndrg1 Slc19a1 Cfl1 Msl2 Pmvk Sesn1

Gene list: Amiodarone-147 mg/kg in CMC-Rat-Kidney-3d
